CPC013 HCC515 6H-BRD-A81530502-10.0
Homo sapiens, Enrichr library LINCS L1000 Chem Pert

Set type: genes differentially expressed after treatment with a drug or compound
Resource: https://clue.io/

Up-regulated or higher (92):
- ACBD3 (acyl-CoA binding domain containing 3)
- ADCY2 (adenylate cyclase 2)
- ADH5 (alcohol dehydrogenase 5 (class III), chi polypeptide)
- AKT1 (AKT serine/threonine kinase 1)
- ALDH1A3 (aldehyde dehydrogenase 1 family member A3)
- APLNR (apelin receptor)
- ATP5F1D (ATP synthase F1 subunit delta)
- ATP6V1E1 (ATPase H+ transporting V1 subunit E1)
- ATXN10 (ataxin 10)
- B4GALT4 (beta-1,4-galactosyltransferase 4)
- BEX4 (brain expressed X-linked 4)
- BIRC2 (baculoviral IAP repeat containing 2)
- BRAP (BRCA1 associated protein)
- BTBD3 (BTB domain containing 3)
- CACYBP (calcyclin binding protein)
- CBLL1 (Cbl proto-oncogene like 1)
- CDC25B (cell division cycle 25B)
- CDC42EP1 (CDC42 effector protein 1)
- CDKN2D (cyclin dependent kinase inhibitor 2D)
- CETN1 (centrin 1)
- CHERP (calcium homeostasis endoplasmic reticulum protein)
- COLGALT2 (collagen beta(1-O)galactosyltransferase 2)
- COQ9 (coenzyme Q9)
- COX7C (cytochrome c oxidase subunit 7C)
- CPA2 (carboxypeptidase A2)
- CUL9 (cullin 9)
- DBI (diazepam binding inhibitor, acyl-CoA binding protein)
- DBP (D-box binding PAR bZIP transcription factor)
- DCAF11 (DDB1 and CUL4 associated factor 11)
- DDX4 (DEAD-box helicase 4)
- DPP3 (dipeptidyl peptidase 3)
- DYRK1B (dual specificity tyrosine phosphorylation regulated kinase 1B)
- ECHDC2 (enoyl-CoA hydratase domain containing 2)
- EPS8L2 (EPS8 signaling adaptor L2)
- ERAL1 (Era like 12S mitochondrial rRNA chaperone 1)
- EYA2 (EYA transcriptional coactivator and phosphatase 2)
- FAIM (Fas apoptotic inhibitory molecule)
- FAM135A (family with sequence similarity 135 member A)
- FLJ42627 (uncharacterized LOC645644)
- FPGS (folylpolyglutamate synthase)
- G6PC2 (glucose-6-phosphatase catalytic subunit 2)
- GADD45B (growth arrest and DNA damage inducible beta)
- GBE1 (1,4-alpha-glucan branching enzyme 1)
- GHR (growth hormone receptor)
- GNL2 (G protein nucleolar 2)
- GPATCH1 (G-patch domain containing 1)
- GRK6 (G protein-coupled receptor kinase 6)
- GRN (granulin precursor)
- GTF2H3 (general transcription factor IIH subunit 3)
- HDGFL3 (HDGF like 3)
- HLA-DRA (major histocompatibility complex, class II, DR alpha)
- HNF4A (hepatocyte nuclear factor 4 alpha)
- HNRNPF (heterogeneous nuclear ribonucleoprotein F)
- ISG20L2 (interferon stimulated exonuclease gene 20 like 2)
- KCNJ12 (potassium inwardly rectifying channel subfamily J member 12)
- KLHL21 (kelch like family member 21)
- LDB3 (LIM domain binding 3)
- LINC00574 (long independently transcribed non-coding RNA 574)
- MAP2K2 (mitogen-activated protein kinase kinase 2)
- MBD3 (methyl-CpG binding domain protein 3)
- MEIS3P1 (Meis homeobox 3 pseudogene 1)
- MTMR7 (myotubularin related protein 7)
- NBR1 (NBR1 autophagy cargo receptor)
- NCR3 (natural cytotoxicity triggering receptor 3)
- NKAPD1 (NKAP domain containing 1)
- NOSIP (nitric oxide synthase interacting protein)
- NRG1 (neuregulin 1)
- NUDT7 (nudix hydrolase 7)
- OAS1 (2'-5'-oligoadenylate synthetase 1)
- PAX4 (paired box 4)
- PCLAF (PCNA clamp associated factor)
- PLCE1 (phospholipase C epsilon 1)
- PLXNA1 (plexin A1)
- PMVK (phosphomevalonate kinase)
- PSMB8 (proteasome 20S subunit beta 8)
- RFX5 (regulatory factor X5)
- RNASEH2A (ribonuclease H2 subunit A)
- RNH1 (ribonuclease/angiogenin inhibitor 1)
- RPL18 (ribosomal protein L18)
- SCAND1 (SCAN domain containing 1)
- SHTN1 (shootin 1)
- SSTR3 (somatostatin receptor 3)
- TCP11L1 (t-complex 11 like 1)
- TIMCC (TIM double twin CX3C motif chaperone)
- TLCD3A (TLC domain containing 3A)
- TRIM13 (tripartite motif containing 13)
- ZNF821 (zinc finger protein 821)
- ZNF83 (zinc finger protein 83)
- ZNF839 (zinc finger protein 839)
- ZNHIT1 (zinc finger HIT-type containing 1)
- ZPBP (zona pellucida binding protein)
- ZRSR2 (zinc finger CCCH-type, RNA binding motif and serine/arginine rich 2)

Down-regulated or lower (53):
- KRT10 (keratin 10)
- CSNK1G1 (casein kinase 1 gamma 1)
- AKAP13 (A-kinase anchoring protein 13)
- AKR7A2 (aldo-keto reductase family 7 member A2)
- KRIT1 (KRIT1 ankyrin repeat containing)
- CCL5 (C-C motif chemokine ligand 5)
- AURKA (aurora kinase A)
- AFF1 (ALF transcription elongation factor 1)
- COG7 (component of oligomeric golgi complex 7)
- KLHL35 (kelch like family member 35)
- TAX1BP1 (Tax1 binding protein 1)
- EHMT1 (euchromatic histone lysine methyltransferase 1)
- NUDT21 (nudix hydrolase 21)
- ACTL8 (actin like 8)
- AAGAB (alpha and gamma adaptin binding protein)
- GSTZ1 (glutathione S-transferase zeta 1)
- FAM149B1 (family with sequence similarity 149 member B1)
- CEP85 (centrosomal protein 85)
- CD24 (CD24 molecule)
- FZR1 (fizzy and cell division cycle 20 related 1)
- CD86 (CD86 molecule)
- AMDHD2 (amidohydrolase domain containing 2)
- CRB1 (crumbs cell polarity complex component 1)
- USP29 (ubiquitin specific peptidase 29)
- DGCR6L (DiGeorge syndrome critical region gene 6 like)
- ATP6V1C1 (ATPase H+ transporting V1 subunit C1)
- BLOC1S1 (biogenesis of lysosomal organelles complex 1 subunit 1)
- CD8A (CD8 subunit alpha)
- UBE3C (ubiquitin protein ligase E3C)
- KLF15 (KLF transcription factor 15)
- CCHCR1 (coiled-coil alpha-helical rod protein 1)
- CLN5 (CLN5 lysosomal BMP synthase)
- FOS (Fos proto-oncogene, AP-1 transcription factor subunit)
- AKT3 (AKT serine/threonine kinase 3)
- SLC25A16 (solute carrier family 25 member 16)
- LRRC15 (leucine rich repeat containing 15)
- DCAF7 (DDB1 and CUL4 associated factor 7)
- GAS2 (growth arrest specific 2)
- VIPAS39 (VPS33B interacting protein, apical-basolateral polarity regulator, spe-39 homolog)
- DDIT4 (DNA damage inducible transcript 4)
- ADRA1A (adrenoceptor alpha 1A)
- HESX1 (HESX homeobox 1)
- C6orf62 (chromosome 6 open reading frame 62)
- CD7 (CD7 molecule)
- PGGT1B (protein geranylgeranyltransferase type I subunit beta)
- EID1 (EP300 interacting inhibitor of differentiation 1)
- SULT1E1 (sulfotransferase family 1E member 1)
- CACYBP (calcyclin binding protein)
- ATP2A3 (ATPase sarcoplasmic/endoplasmic reticulum Ca2+ transporting 3)
- IL16 (interleukin 16)
- CDC14B (cell division cycle 14B)
- CHIC2 (cysteine rich hydrophobic domain 2)
- HHLA1 (HHLA1 neighbor of OC90)
